F2R knockdown 96h HA1E
Homo sapiens, Enrichr library L1000 Kinase and GPCR Perturbations

Set type: genes differentially expressed after knockdown, knockout, mutation or overexpression of the named gene
Resource: https://clue.io/

Up-regulated or higher (300):
BCL2L11, PPP2R5D, LCMT2, IFNW1, PCDHA10, SDF2, SARDH, POLR1C, ICE1, BABAM1, TAF7L, TEX28, LRP12, NR1H4, PCDHGC3, INTS1, MAPKBP1, KATNIP, KDM3A, IFI30, SLC2A10, FOXP3, GID4, UGGT2, TUBGCP2,
FAP, SLCO1C1, CRACDL, ZMIZ1, NHLH1, MKRN7P, CDK16, IFNA6, EPCIP, LOC100294145, PKD1, HIPK3, TRIP13, RORC, DCTN6, SLC34A1, PTTG1IP, MEPE, ACAN, SOCS1, SERF2, PDGFB, DGCR5, AFG2B, ZNF358,
CACNA1S, MRPL39, ZKSCAN5, RUNX1T1, CST5, POU2F1, OR10H2, CCNB1, SGSM3, CBX8, NGRN, GPR173, FGF22, CSNK1G1, GLUL, KLKB1, HOOK1, TNK2, INSRR, CBL, HTR1B, INTS3, MT4, COBLL1, CDC42EP2,
RGS6, PACC1, PAOX, BRD7P3, NUBP1, ITIH3, DGKQ, DEFB126, HLA-E, TP53TG5, FBXO24, SOS2, HLA-DOA, KLHL28, SOX21, NR6A1, NFKBIE, OPN1SW, NDUFAF4, TEKT2, RPS19, FDFT1, TMEM143, TTLL3, BOK,
KATNA1, INHA, CCDC28A, APOBEC3G, CLCN7, RELA, POLE2, KREMEN2, ADAMTS6, DYRK1A, LOC100130331, BTN2A2, NNAT, TBC1D8, ELP4, MECP2, PFKL, CORO1B, NCR1, ANP32CP, BET1L, GUCY1A2, CRX, ADGRE3, ATP2A3,
AANAT, RAB38, IAPP, FKBP9, C13ORF41, NABP1, KCNJ5, RNF40, MRPL22, PRUNE1, RHBDL1, ZSCAN32, ZMYM1, SHANK1, TKFC, PPWD1, IGKV1-5, OSGEP, MAPK4, ZNF764, ABCC9, RAPGEF1, SSUH2, ADAM18, CDH19,
OR3A3, PRMT7, KCNK13, ASAP3, NEUROG3, SAG, SPR, SEMA3E, LONP1, PSEN2, FN1, CACNA1G, MCHR1, PRSS50, BMP10, IL17B, NPIPB3, CALD1, NRF1, SLC23A2, ISOC1, SOX14, SLC6A3, WNT3, GTPBP1,
HEPH, LINC02249, EXOC6B, GUCA2A, RENBP, ENTPD5, ANGEL1, WSCD2, AGAP2, PIK3R3, TEX13B, N4BP3, DOP1A, GDAP2, HOXA4, MDM2, AVPR2, BCOR, LOC79999, PRDM1, THBD, SIGLEC7, ADAM23, THTPA, KLF12,
RBP3, FOXN1, ARSB, INVS, FABP2, INHBA, WDR45, TOM1L2, WDR73, NR0B2, NR5A1, MAU2, GPR4, BRINP3, LCN1, BTN2A1, NOVA2, EXO5, SMAD6, KHDC4, FCGR1BP, ADRB2, SNX1, MAFF, H4C7,
WDR59, LLPH, ESPN, RXRB, TRIM15, NR5A2, CHRNA3, ZNF44, AVPR1A, CCDC40, AGGF1, PRNP, MAPK13, DTNA, POFUT2, ATP8B2, GRIN2C, ORC3, KCNJ4, PPFIA2, TF, FGF6, IL36R, IL15RA, TTLL1,
NPTXR, RPS15, CLDN18, NEU3, MAGOH, PDZD2, MTMR12, CCT8L2, POLR1HASP, ROBO4, MYO7A, LRRC3, MRPS15, SYNGR4, GART, MAPK8IP3, PLEKHG3, ESRRB, SLC38A1, TNNT2, PLXDC1, DDX31, DNAH17, WFDC8, CAB39L,
KLRG1, SLC8A1, CD180, FOXG1, ZNF277, HLA-F, ZNF45, POLG, PDPN, CYB5B, UBE3A, ISG20L2, KDM5A, IL4R, BCL7A, THOC5, ZNF343, ATRN, PMCH, LOC100131532, CDH15, ALPI, LIMK2, B3GALT1, COLEC10

Down-regulated or lower (300):
ABI2, ACAD10, ACVR1B, ADRA1A, AHCYL1, AKIRIN2-AS1, ALDOAP2, ALG6, ANAPC13, ARMH3, ASB8, ATG2A, ATP13A1, ATP2B3, ATP2C1, ATXN3, AURKC, BECN1, BFSP2, BIRC5, BMS1, BRCA2, C11orf21, CALML4, CAMK2G,
CANX, CASR, CAVIN2, CBLB, CC2D1A, CCDC144A, CCNJ, CCNO, CCNT2, CCSER2, CD40LG, CDC23, CDC25A, CDC25C, CDH18, CDKL2, CDKN2D, CELF1, CENPS, CFAP70, CFLAR, CHIA, CLEC2D, CLTC, CNKSR1,
COASY, COX17, COXFA4, CPLANE1, CRYBA1, CRYBB2P1, CRYGC, CST8, CTNNA3, CUL3, CUL5, CUL9, CWH43, CYP2A13, CYP4F8, DIAPH3, DIO3, DLGAP1, DNAH3, DNAH7, DNAJC11, DPEP2, DRAP1, DRICH1, EDRF1,
EEA1, EFCAB11, EPB41L1, ERN2, ERP44, ETAA1, EVC, FAM13C, FAM66D, FCHSD2, FEZ2, FH, FHL2, FKRP, FLJ11710, FOXA2, FOXD2, FOXJ2, G6PC3, GAB2, GABRA6, GAPDH, GATAD1, GNAT3, GP6,
GPR135, GPR65, GRB10, H3-3B, HIGD2A, HPSE2, HRH2, HRH3, HRH4, HSD3B1, HTR1F, HTR7P1, IFNA7, IL18, IL21, IL4, ITGA2B, IVL, JAK2, JPT2, JUN, KCNA2, KCNA3, KCNH4, KCNJ13,
KCNK15, KDM4B, KIF4A, KLF6, KMT5B, KRT33B, KRTAP5-9, LARGE1, LDAH, LDLR, LETM1, LHCGR, LINC01565, LOC100129250, LOC100505650, LOC441204, LRP2BP, LRRC37BP1, LRRN2, MAGEC2, MAP4K4, MAP6D1, MED13, MMP20, MPPED2,
MRPL3, MTMR2, MUC1, MUSK, MVB12B, MYC, MYOZ3, N4BP2L1, NACA4P, NBR1, NCOA2, NDRG3, NLK, NME1, NOL10, NOX3, NPEPPS, NPHP1, NPVF, NRDC, NSD3, OR10C1, OR1A1, OR1D2, OR7E47P,
PADI4, PARG, PARK7, PATJ, PCDHB17P, PCDHB8, PCDHGA9, PEX1, PFN1, PGGHG, PGRMC1, PHF24, PIERCE1, PIK3CB, PKD2, PLA2R1, POLQ, POU6F1, PPEF2, PPIA, PPP1CB, PPP3CA, PPP4R1, PPP4R2, PRKDC,
PRR13, PRSS12, PSG4, PSMD9, PSORS1C1, PYGL, QARS, RAC1, RAMP3, RAPGEFL1, RARS2, RASSF7, RAX, RBL1, RBM26, RCOR3, REXO4, RFC3, RPGR, RPL13A, RPL24, RPL30, RPL39, RPS12, RPS2,
RPS20, RPS27A, RPS3A, RPS4X, RRM1, RUNX2, RUVBL1, SCAMP1, SCN10A, SCUBE3, SEC31A, SEL1L, SEPTIN2, SEPTIN7, SKA1, SLC16A5, SLC19A1, SLC27A5, SLC38A12, SLC66A1, SLC7A8, SLC9A5, SLC9A8, SMARCA4, SMG6,
SOX3, SPN, SSX1, STOML2, STXBP6, SV2C, SYNJ1, SYNRG, TAF12, TBC1D10B, TBC1D19, TBX2, TCTA, THSD7A, TLL2, TLR4, TMBIM4, TMEM185B, TMEM212, TMPO, TMX4, TNNI3K, TOM1, TRADD, TRIM48,
TSC22D2, TSPY1, TSSK1B, TYW1, UBE2D4, UBOX5, USP24, UTY, VEZF1, VPS41, WIPF2, YIPF1, ZDHHC7, ZDHHC8BP, ZFY, ZNF205-AS1, ZNF208, ZNF419, ZNF430, ZNF492, ZNF528, ZNF606, ZNF692, ZNF778, ZWINT
